Organism: Homo sapiens
Source: Enrichr library LINCS L1000 Chem Pert
Set type: genes differentially expressed after treatment with a drug or compound
Resource: https://clue.io/

Up-regulated or higher (73):
- ZNF365 (zinc finger protein 365)
- CXCL2 (C-X-C motif chemokine ligand 2)
- TAPBPL (TAP binding protein like)
- SPIDR (scaffold protein involved in DNA repair)
- TAX1BP1 (Tax1 binding protein 1)
- CD163 (CD163 molecule)
- COMMD4 (COMM domain containing 4)
- ARHGAP6 (Rho GTPase activating protein 6)
- CD209 (CD209 molecule)
- MFNG (MFNG O-fucosylpeptide 3-beta-N-acetylglucosaminyltransferase)
- DPT (dermatopontin)
- FPGS (folylpolyglutamate synthase)
- ADARB1 (adenosine deaminase RNA specific B1)
- CCDC15 (coiled-coil domain containing 15)
- GABPB1 (GA binding protein transcription factor subunit beta 1)
- ZNF407 (zinc finger protein 407)
- NRSN2 (neurensin 2)
- BHLHE40 (basic helix-loop-helix family member e40)
- ACAD8 (acyl-CoA dehydrogenase family member 8)
- PRR14 (proline rich 14)
- KPNB1 (karyopherin subunit beta 1)
- KCNJ16 (potassium inwardly rectifying channel subfamily J member 16)
- MPP3 (MAGUK p55 scaffold protein 3)
- INO80B (INO80 complex subunit B)
- EPHX2 (epoxide hydrolase 2)
- HLA-DRA (major histocompatibility complex, class II, DR alpha)
- CTBP2 (C-terminal binding protein 2)
- SYNRG (synergin gamma)
- NPAS2 (neuronal PAS domain protein 2)
- AKR7A3 (aldo-keto reductase family 7 member A3)
- LAMP2 (lysosome associated membrane protein 2)
- FRS2 (fibroblast growth factor receptor substrate 2)
- FUBP1 (far upstream element binding protein 1)
- HDAC6 (histone deacetylase 6)
- DGKD (diacylglycerol kinase delta)
- PTPRF (protein tyrosine phosphatase receptor type F)
- ZNF821 (zinc finger protein 821)
- ST18 (ST18 C2H2C-type zinc finger transcription factor)
- CTNNA1 (catenin alpha 1)
- ST8SIA3 (ST8 alpha-N-acetyl-neuraminide alpha-2,8-sialyltransferase 3)
- SMG7-AS1 (SMG7 antisense RNA 1)
- NUDT7 (nudix hydrolase 7)
- APOOL (apolipoprotein O like)
- APOE (apolipoprotein E)
- ATP6V0C (ATPase H+ transporting V0 subunit c)
- ELP4 (elongator acetyltransferase complex subunit 4)
- TCTA (T cell leukemia translocation altered)
- TAF6 (TATA-box binding protein associated factor 6)
- IFNA14 (interferon alpha 14)
- ALDH1A3 (aldehyde dehydrogenase 1 family member A3)
- KLHL9 (kelch like family member 9)
- CASP6 (caspase 6)
- CCNA2 (cyclin A2)
- FZD9 (frizzled class receptor 9)
- CPM (carboxypeptidase M)
- COPS8 (COP9 signalosome subunit 8)
- CA4 (carbonic anhydrase 4)
- KCNK7 (potassium two pore domain channel subfamily K member 7)
- COPS7B (COP9 signalosome subunit 7B)
- MTHFR (methylenetetrahydrofolate reductase)
- NRTN (neurturin)
- PSMD9 (proteasome 26S subunit, non-ATPase 9)
- DSTNP2 (DSTN pseudogene 2)
- ZNF329 (zinc finger protein 329)
- ZNF83 (zinc finger protein 83)
- CLASP2 (cytoplasmic linker associated protein 2)
- NAV2 (neuron navigator 2)
- MRPL12 (mitochondrial ribosomal protein L12)
- KPNA6 (karyopherin subunit alpha 6)
- HSPA13 (heat shock protein family A (Hsp70) member 13)
- CTSE (cathepsin E)
- CPSF7 (cleavage and polyadenylation specific factor 7)
- DGCR6L (DiGeorge syndrome critical region gene 6 like)

Down-regulated or lower (83):
ADH5, ADSL, AKT1, ANGPT1, AP1M2, APC, APC2, APOBEC3A, ARHGDIA, ARID1A, ARID5A, ARMCX6, ASPH, ASRGL1, BRD7, BTC, C14orf93, CADM1, CCL18, CCL8, CCR1, CDKN2D, CHEK1, CLDN7, CLEC4M,
COCH, COLGALT2, CRYZL1, CYP4F11, DCAF11, DCK, DDX6, DLK2, DYNLL1, ECD, EPB41L1, ERAL1, EXOC2, FADS3, FAIM, FDFT1, FLJ42627, GADD45B, GDI2, GNAQ, GRID2, GRN, HEMK1, IGFBP2, KXD1,
LIMS1, MAIP1, MRPS2, NKAPD1, NOSIP, NOTCH1, PDIA6, PNKP, POLR1HASP, POU3F2, PRY, PTK2B, RB1, REX1BD, RFC2, RHOA, SSBP2, STIMATE, THAP11, UBE3B, YJU2, ZNF839, ZNF84, ZNF93, ZNHIT1,
ZNRF4, ZP2, ZPBP, ZRSR2, ZSCAN12, ZSCAN16, ZYX, ZZEF1

Gene set: CPC004 HA1E 24H-wortmannin-10.0
